Organism: Homo sapiens
Source: Harmonizome dataset CM4AI KOLF21J CRISPRi Gene Perturbation Atlas
Set type: gene perturbation
Association: gene-gene perturbation associations by differential expression of gene A following perturbation of gene B
Measurement: gene expression by RNA-seq

Increased expression (237):
RASL10A, EPPIN, LRRC55, MTTP, ARHGAP30, SULT1A4, GDNF, ASB14, ASPA, TAL2, OR2A42, PLIN1, ACTG2, FGF20, FGF23, EQTN, SLC5A9, NPAP1, AKR7L, TOR4A, SLC26A7, NPPB, CA6, CA1, REN,
TNFSF4, PRDM1, TDO2, ZNF804A, TLDC2, SNAI2, SPDEF, CD34, MNX1, OXT, NAA11, SPINK14, ARHGEF15, RFPL2, THRSP, ADAMTSL5, BHLHE40, NOTUM, GUCY2D, TMEM121, PNOC, ANKRD30B, SIX1, OR1R1, CYP2C9,
C1QTNF9B, RASD1, CMKLR1, ABO, ABCA9, CLEC6A, COX8C, GDF6, DNAAF1, TYROBP, ROPN1L, CIMAP2, ERLN, H3C13, CIBAR2, CRACDL, P3R3URF, TTLL13, GNGT2, BGN, SHC4, PABPC1L2A, OOSP1, IFIT2, PTPRH,
PTPRQ, WSCD2, LIPK, CYP26C1, SYCP1, AKAP3, PRLHR, IRF7, TEX101, OLAH, SAA4, BARX2, NR0B1, KCNT1, C1QTNF1, C1QL2, CFAP45, SH3TC2, OR51B5, FER1L6, PDCL2, RSPH10B2, GCOM1, SCML4, KLF2,
UGT2B17, F2RL2, HKDC1, CD53, MUC16, TAT, MAMDC4, LYG1, TNR, NACA2, CBX8, IL17REL, CCDC158, GFI1B, TMEM132D, MRLN, OPRK1, SYNM, CEBPA, SPATA45, SLC22A24, RAB27B, LGALS12, SLA, IGIP,
ERVV-2, POU4F2, ADAM18, TTC22, SRD5A2, BHLHA15, PLCD4, DND1, GDPD3, EMILIN1, FBXO47, KLK6, BEAN1, ABCB5, ITGB7, ITGB3, AMH, EBF2, HTR1B, CFP, PLEKHS1, OXER1, FOXB2, FOSB, ANKRD62,
MMP10, PPP1R3C, TGM6, TSKS, TCF21, OR13A1, ITPKA, C9orf57, CHRM1, GGN, SGK2, GHRH, SCGB3A1, LOXL4, ASCL5, C5orf46, APBA3, POM121L2, TMEM200B, FBXO48, FAM184B, MAP3K6, TMEM120B, H1-2, GDF11,
CCDC85A, SREBF1, RASSF3, ONECUT2, H4C8, FUT1, LRRC4C, KIAA1614, ZNF385C, TMEM178A, OPA1, SNX25, ZNF791, BET1L, CSTPP1, SLX4IP, SYNPO2L, OXNAD1, ACSL6, RIPK4, MPPE1, B3GNT4, MEP1B, H2AC6, FBXO38,
NME4, PARVG, TFRC, ARL4A, RCOR1, SRFBP1, H2BC4, PARL, PKD2, POC5, GVQW3, CCDC69, LIG3, BBS9, FAM161A, SYT6, FZD7, TSPAN6, KIAA0825, ZNF578, MICAL2, SASS6, SNX29, UQCC4, C1QTNF3,
ZNF394, ZKSCAN1, NOB1, VPS13C, INTU, ESYT3, USP21, ZMAT4, EMC3, C22orf39, FNDC3A, FRMPD4

Decreased expression (111):
- DHRS2 (dehydrogenase/reductase 2)
- DCLK3 (doublecortin like kinase 3)
- RAI1 (retinoic acid induced 1)
- TCL1A (TCL1 family AKT coactivator A)
- DNAAF3 (dynein axonemal assembly factor 3)
- FTCD (formimidoyltransferase cyclodeaminase)
- H2AC4 (H2A clustered histone 4)
- DDX47 (DEAD-box helicase 47)
- SCN2A (sodium voltage-gated channel alpha subunit 2)
- DUOX1 (dual oxidase 1)
- KIF19 (kinesin family member 19)
- GLB1L (galactosidase beta 1 like)
- RAB40A (RAB40A, member RAS oncogene family)
- MPZ (myelin protein zero)
- KIRREL2 (kirre like nephrin family adhesion molecule 2)
- KCND1 (potassium voltage-gated channel subfamily D member 1)
- NELL1 (neural EGFL like 1)
- NME8 (NME/NM23 family member 8)
- ACSL5 (acyl-CoA synthetase long chain family member 5)
- SLC2A7 (solute carrier family 2 member 7)
- GSDMA (gasdermin A)
- NICN1 (nicolin 1, tubulin polyglutamylase complex subunit)
- SPATA16 (spermatogenesis associated 16)
- EFCAB12 (EF-hand calcium binding domain 12)
- PNCK (pregnancy up-regulated nonubiquitous CaM kinase)
- MATCAP2 (microtubule associated tyrosine carboxypeptidase 2)
- GABRA1 (gamma-aminobutyric acid type A receptor subunit alpha1)
- SPEF2 (sperm flagellar and cilia associated 2)
- HEY1 (hes related family bHLH transcription factor with YRPW motif 1)
- OSCAR (osteoclast associated Ig-like receptor)
- PLAC1 (placenta associated 1)
- SYCP3 (synaptonemal complex protein 3)
- SPOCD1 (SPOC domain containing 1)
- AKR1C1 (aldo-keto reductase family 1 member C1)
- TM6SF2 (transmembrane 6 superfamily member 2)
- SMIM29 (small integral membrane protein 29)
- HMGN2 (high mobility group nucleosomal binding domain 2)
- AEBP1 (AE binding protein 1)
- EGF (epidermal growth factor)
- RAC3 (Rac family small GTPase 3)
- EMID1 (EMI domain containing 1)
- DCLK2 (doublecortin like kinase 2)
- SCML1 (Scm polycomb group protein like 1)
- MYBPC1 (myosin binding protein C1)
- MASP1 (MBL associated serine protease 1)
- SYBU (syntabulin)
- FPGT (fucose-1-phosphate guanylyltransferase)
- SEZ6 (seizure related 6 homolog)
- PRR22 (proline rich 22)
- PSMG4 (proteasome assembly chaperone 4)
- ACP3 (acid phosphatase 3)
- PRSS35 (serine protease 35)
- SFRP2 (secreted frizzled related protein 2)
- ROBO3 (roundabout guidance receptor 3)
- GNPNAT1 (glucosamine-phosphate N-acetyltransferase 1)
- ALDH6A1 (aldehyde dehydrogenase 6 family member A1)
- FGFRL1 (fibroblast growth factor receptor like 1)
- DACH2 (dachshund family transcription factor 2)
- RPS6KA6 (ribosomal protein S6 kinase A6)
- CALM2 (calmodulin 2)
- FAHD1 (FAH domain containing oxaloacetate decarboxylase 1)
- KCNMB3 (potassium calcium-activated channel subfamily M regulatory beta subunit 3)
- APP (amyloid beta precursor protein)
- C16orf89 (chromosome 16 open reading frame 89)
- SLC30A9 (solute carrier family 30 member 9)
- POLD2 (DNA polymerase delta 2, accessory subunit)
- RAD52 (RAD52 DNA repair protein)
- FABP5 (fatty acid binding protein 5)
- ESPN (espin)
- PPP1R3E (protein phosphatase 1 regulatory subunit 3E)
- ATP8B3 (ATPase phospholipid transporting 8B3)
- GSTP1 (glutathione S-transferase pi 1)
- SLC30A3 (solute carrier family 30 member 3)
- DRC10 (dynein regulatory complex subunit 10)
- TXN (thioredoxin)
- GARIN2 (golgi associated RAB2 interactor family member 2)
- PRKD3 (protein kinase D3)
- ZSCAN16 (zinc finger and SCAN domain containing 16)
- ZNF572 (zinc finger protein 572)
- CIMAP3 (ciliary microtubule associated protein 3)
- GDE1 (glycerophosphodiester phosphodiesterase 1)
- AMT (aminomethyltransferase)
- POLR1C (RNA polymerase I and III subunit C)
- PAQR9 (progestin and adipoQ receptor family member 9)
- ZMYM3 (zinc finger MYM-type containing 3)
- TMEM74 (transmembrane protein 74)
- SQSTM1 (sequestosome 1)
- MAP1LC3B2 (microtubule associated protein 1 light chain 3 beta 2)
- C1QTNF6 (C1q and TNF related 6)
- ZNF724 (zinc finger protein 724)
- TONSL (tonsoku like, DNA repair protein)
- KRT19 (keratin 19)
- CRMP1 (collapsin response mediator protein 1)
- HMG20B (high mobility group 20B)
- GPT2 (glutamic--pyruvic transaminase 2)
- ASRGL1 (asparaginase and isoaspartyl peptidase 1)
- ABHD17B (abhydrolase domain containing 17B, depalmitoylase)
- XIAP (X-linked inhibitor of apoptosis)
- SMC6 (structural maintenance of chromosomes 6)
- THOC7 (THO complex subunit 7)
- TECPR2 (tectonin beta-propeller repeat containing 2)
- GRB7 (growth factor receptor bound protein 7)
- TBC1D20 (TBC1 domain family member 20)
- RBM38 (RNA binding motif protein 38)
- RNF185 (ring finger protein 185)
- TRMT1 (tRNA methyltransferase 1)
- SMIM19 (small integral membrane protein 19)
- LDHA (lactate dehydrogenase A)
- RPL28 (ribosomal protein L28)
- GMPPB (GDP-mannose pyrophosphorylase B)
- ZBTB38 (zinc finger and BTB domain containing 38)

Gene list: ICE2
interactor of little elongation complex ELL subunit 2 (NCBI Entrez Gene Database, 79664)
